Set: CPC012 A375 6H-BRD-K79619196-10.0
Species: Homo sapiens
Database: Enrichr library LINCS L1000 Chem Pert
Set type: genes differentially expressed after treatment with a drug or compound
Resource: https://clue.io/

Up-regulated or higher (26):
- ABCA6 (ATP binding cassette subfamily A member 6)
- AKAP13 (A-kinase anchoring protein 13)
- AKR1C3 (aldo-keto reductase family 1 member C3)
- AP1S1 (adaptor related protein complex 1 subunit sigma 1)
- ARTN (artemin)
- BZW1 (basic leucine zipper and W2 domains 1)
- C1QBP (complement C1q binding protein)
- CALM1 (calmodulin 1)
- CCDC40 (coiled-coil domain 40 molecular ruler complex subunit)
- CD3E (CD3 epsilon subunit of T-cell receptor complex)
- CTF1 (cardiotrophin 1)
- DTX2 (deltex E3 ubiquitin ligase 2)
- EHMT1 (euchromatic histone lysine methyltransferase 1)
- GHR (growth hormone receptor)
- GRN (granulin precursor)
- IL27RA (interleukin 27 receptor subunit alpha)
- KIF5C (kinesin family member 5C)
- MIF (macrophage migration inhibitory factor)
- OAT (ornithine aminotransferase)
- PLEKHH3 (pleckstrin homology, MyTH4 and FERM domain containing H3)
- PPIL2 (peptidylprolyl isomerase like 2)
- PPP2R5D (protein phosphatase 2 regulatory subunit B'delta)
- RAB11FIP2 (RAB11 family interacting protein 2)
- RAC2 (Rac family small GTPase 2)
- TLE6 (TLE family member 6, subcortical maternal complex member)
- VAV3 (vav guanine nucleotide exchange factor 3)

Down-regulated or lower (6):
- LMX1B (LIM homeobox transcription factor 1 beta)
- MELK (maternal embryonic leucine zipper kinase)
- NR4A2 (nuclear receptor subfamily 4 group A member 2)
- PTK2B (protein tyrosine kinase 2 beta)
- ZZEF1 (zinc finger ZZ-type and EF-hand domain containing 1)
- ZZZ3 (zinc finger ZZ-type containing 3)
